Organism: Homo sapiens
Source: Harmonizome dataset CMAP Signatures of Differentially Expressed Genes for Small Molecules
Set type: small molecule perturbation
Association: gene-small molecule associations by differential expression of gene following small molecule perturbation
Measurement: gene expression by microarray

Increased expression (100):
- OAS1 (2'-5'-oligoadenylate synthetase 1)
- ZNF134 (zinc finger protein 134)
- TAP2 (transporter 2, ATP binding cassette subfamily B member)
- GRM1 (glutamate metabotropic receptor 1)
- PTPRJ (protein tyrosine phosphatase receptor type J)
- PLAT (plasminogen activator, tissue type)
- SOX9 (SRY-box transcription factor 9)
- GAD1 (glutamate decarboxylase 1)
- ATN1 (atrophin 1)
- CDKN1C (cyclin dependent kinase inhibitor 1C)
- SNCA (synuclein alpha)
- URB1 (URB1 ribosome biogenesis factor)
- SIX3 (SIX homeobox 3)
- TRD (T cell receptor delta locus)
- DNMT3A (DNA methyltransferase 3 alpha)
- TCP11L1 (t-complex 11 like 1)
- NOP16 (NOP16 nucleolar protein)
- SRC (SRC proto-oncogene, non-receptor tyrosine kinase)
- TRIM31 (tripartite motif containing 31)
- ITM2C (integral membrane protein 2C)
- SLC2A9 (solute carrier family 2 member 9)
- BIN1 (bridging integrator 1)
- LTBP4 (latent transforming growth factor beta binding protein 4)
- ADGRA2 (adhesion G protein-coupled receptor A2)
- BRF1 (BRF1 general transcription factor IIIB subunit)
- MNDA (myeloid cell nuclear differentiation antigen)
- RPH3A (rabphilin 3A)
- FAM50B (family with sequence similarity 50 member B)
- ISG15 (ISG15 ubiquitin like modifier)
- TLE2 (TLE family member 2, transcriptional corepressor)
- HERC6 (HECT and RLD domain containing E3 ubiquitin protein ligase family member 6)
- IFI6 (interferon alpha inducible protein 6)
- MMP16 (matrix metallopeptidase 16)
- VIPR2 (vasoactive intestinal peptide receptor 2)
- RAD52 (RAD52 DNA repair protein)
- GNG3 (G protein subunit gamma 3)
- IFIT1 (interferon induced protein with tetratricopeptide repeats 1)
- DOK4 (docking protein 4)
- MYL4 (myosin light chain 4)
- CNN1 (calponin 1)
- SHFL (shiftless antiviral inhibitor of ribosomal frameshifting)
- WDR33 (WD repeat domain 33)
- TONSL (tonsoku like, DNA repair protein)
- DMP1 (dentin matrix acidic phosphoprotein 1)
- SH3TC1 (SH3 domain and tetratricopeptide repeats 1)
- SP110 (SP110 nuclear body protein)
- BST2 (bone marrow stromal cell antigen 2)
- RPS3A (ribosomal protein S3A)
- ISG20 (interferon stimulated exonuclease gene 20)
- TAL1 (TAL bHLH transcription factor 1, erythroid differentiation factor)
- IRF9 (interferon regulatory factor 9)
- IFITM1 (interferon induced transmembrane protein 1)
- EPHB2 (EPH receptor B2)
- IFI27 (interferon alpha inducible protein 27)
- TBR1 (T-box brain transcription factor 1)
- IGHM (immunoglobulin heavy constant mu)
- TRIM21 (tripartite motif containing 21)
- ELAVL3 (ELAV like RNA binding protein 3)
- ADGRD2 (adhesion G protein-coupled receptor D2)
- PKD1L1-AS1 (PKD1L1 antisense RNA 1)
- HIPK2 (homeodomain interacting protein kinase 2)
- MBNL2 (muscleblind like splicing regulator 2)
- RRN3P1 (RRN3 pseudogene 1)
- KHK (ketohexokinase)
- PI4K2A (phosphatidylinositol 4-kinase type 2 alpha)
- HAAO (3-hydroxyanthranilate 3,4-dioxygenase)
- ARTN (artemin)
- NFATC1 (nuclear factor of activated T cells 1)
- GSAP (gamma-secretase activating protein)
- MAPK7 (mitogen-activated protein kinase 7)
- RBP4 (retinol binding protein 4)
- ADCK2 (aarF domain containing kinase 2)
- OAS3 (2'-5'-oligoadenylate synthetase 3)
- RB1 (RB transcriptional corepressor 1)
- RARA (retinoic acid receptor alpha)
- DLGAP4 (DLG associated protein 4)
- LGALS3BP (galectin 3 binding protein)
- SGCD (sarcoglycan delta)
- RAC2 (Rac family small GTPase 2)
- MYH14 (myosin heavy chain 14)
- KCNJ5 (potassium inwardly rectifying channel subfamily J member 5)
- LMO2 (LIM domain only 2)
- C1orf54 (chromosome 1 open reading frame 54)
- CLIP2 (CAP-Gly domain containing linker protein 2)
- CLEC2D (C-type lectin domain family 2 member D)
- DDX60 (DExD/H-box helicase 60)
- ZNF440 (zinc finger protein 440)
- RIMS3 (regulating synaptic membrane exocytosis 3)
- ITGAM (integrin subunit alpha M)
- TNFRSF14 (TNF receptor superfamily member 14)
- DKK3 (dickkopf Wnt signaling pathway inhibitor 3)
- LAPTM5 (lysosomal protein transmembrane 5)
- PLEKHF1 (pleckstrin homology and FYVE domain containing 1)
- USP22 (ubiquitin specific peptidase 22)
- ADAM23 (ADAM metallopeptidase domain 23)
- PCDH1 (protocadherin 1)
- RCHY1 (ring finger and CHY zinc finger domain containing 1)
- RND1 (Rho family GTPase 1)
- CAPN5 (calpain 5)
- ZBTB7A (zinc finger and BTB domain containing 7A)

Decreased expression (98):
- ACP2 (acid phosphatase 2, lysosomal)
- ADAM15 (ADAM metallopeptidase domain 15)
- ADAP2 (ArfGAP with dual PH domains 2)
- ADGRG2 (adhesion G protein-coupled receptor G2)
- AKAP12 (A-kinase anchoring protein 12)
- ARHGDIG (Rho GDP dissociation inhibitor gamma)
- ASPHD1 (aspartate beta-hydroxylase domain containing 1)
- AUTS2 (activator of transcription and developmental regulator AUTS2)
- B3GNT3 (UDP-GlcNAc:betaGal beta-1,3-N-acetylglucosaminyltransferase 3)
- BAHD1 (bromo adjacent homology domain containing 1)
- BATF (basic leucine zipper ATF-like transcription factor)
- BCL11B (BCL11 transcription factor B)
- BMERB1 (bMERB domain containing 1)
- C19orf73 (chromosome 19 open reading frame 73)
- C1orf105 (chromosome 1 open reading frame 105)
- CAMK1 (calcium/calmodulin dependent protein kinase I)
- CAMK1D (calcium/calmodulin dependent protein kinase ID)
- CCDC186 (coiled-coil domain containing 186)
- CD82 (CD82 molecule)
- CDKL3 (cyclin dependent kinase like 3)
- CHAC1 (ChaC glutathione specific gamma-glutamylcyclotransferase 1)
- CIRSR (corepressor of RBPJ and splicing regulator)
- CNNM1 (cyclin and CBS domain divalent metal cation transport mediator 1)
- CSF1R (colony stimulating factor 1 receptor)
- DENND2B (DENN domain containing 2B)
- DGCR11 (DiGeorge syndrome critical region gene 11)
- EEF2KMT (eukaryotic elongation factor 2 lysine methyltransferase)
- EFNA3 (ephrin A3)
- EIF5A2 (eukaryotic translation initiation factor 5A2)
- ERN2 (endoplasmic reticulum to nucleus signaling 2)
- FILIP1L (filamin A interacting protein 1 like)
- FMOD (fibromodulin)
- GCHFR (GTP cyclohydrolase I feedback regulator)
- GIT1 (GIT ArfGAP 1)
- GNG7 (G protein subunit gamma 7)
- GPX2 (glutathione peroxidase 2)
- GSTCD (glutathione S-transferase C-terminal domain containing)
- GSTT4 (glutathione S-transferase theta 4)
- GTF3C5 (general transcription factor IIIC subunit 5)
- H1-3 (H1.3 linker histone, cluster member)
- H2AC14 (H2A clustered histone 14)
- HOXC8 (homeobox C8)
- HYI (hydroxypyruvate isomerase (putative))
- IL20RA (interleukin 20 receptor subunit alpha)
- KBTBD11 (kelch repeat and BTB domain containing 11)
- KRT15 (keratin 15)
- LMNB1 (lamin B1)
- LRRC61 (leucine rich repeat containing 61)
- MAFB (MAF bZIP transcription factor B)
- MED15 (mediator complex subunit 15)
- MRM1 (mitochondrial rRNA methyltransferase 1)
- MTCP1 (mature T cell proliferation 1)
- MTNAP1 (mitochondrial nucleoid associated protein 1)
- MUL1 (mitochondrial E3 ubiquitin protein ligase 1)
- NCALD (neurocalcin delta)
- NEK11 (NIMA related kinase 11)
- NOL10 (nucleolar protein 10)
- NT5DC3 (5'-nucleotidase domain containing 3)
- NXPE3 (neurexophilin and PC-esterase domain family member 3)
- OTUB2 (OTU deubiquitinase, ubiquitin aldehyde binding 2)
- OVGP1 (oviductal glycoprotein 1)
- PAFAH1B2 (platelet activating factor acetylhydrolase 1b catalytic subunit 2)
- PCDHB3 (protocadherin beta 3)
- PCSK7 (proprotein convertase subtilisin/kexin type 7)
- PDPR (pyruvate dehydrogenase phosphatase regulatory subunit)
- PHC1 (polyhomeotic homolog 1)
- PIGQ (phosphatidylinositol glycan anchor biosynthesis class Q)
- PLCB3 (phospholipase C beta 3)
- PLD3 (phospholipase D family member 3)
- PLEKHO2 (pleckstrin homology domain containing O2)
- PODNL1 (podocan like 1)
- POLH (DNA polymerase eta)
- POMT2 (protein O-mannosyltransferase 2)
- PP14571
- PPP2R3B (protein phosphatase 2 regulatory subunit B''beta)
- PRPH (peripherin)
- PRR4 (proline rich 4)
- PSG4 (pregnancy specific beta-1-glycoprotein 4)
- RSPH14 (radial spoke head 14 homolog)
- SCRN3 (secernin 3)
- SLC12A9 (solute carrier family 12 member 9)
- SLC9A5 (solute carrier family 9 member A5)
- SPATA2L (spermatogenesis associated 2 like)
- STK16 (serine/threonine kinase 16)
- TAF15 (TATA-box binding protein associated factor 15)
- TENT5C (terminal nucleotidyltransferase 5C)
- TESK1 (testis associated actin remodelling kinase 1)
- THNSL2 (threonine synthase like 2)
- TMEM212 (transmembrane protein 212)
- TRMT13 (tRNA methyltransferase 13)
- TTBK2 (tau tubulin kinase 2)
- TUBA3C (tubulin alpha 3c)
- UPP1 (uridine phosphorylase 1)
- WFDC2 (WAP four-disulfide core domain 2)
- ZNF286A (zinc finger protein 286A)
- ZNF34 (zinc finger protein 34)
- ZNF37BP (zinc finger protein 37B, pseudogene)
- ZNF552 (zinc finger protein 552)

Gene set: clonidine-6814
